Gene set: Cbx2 KO mouse GSE29485 sample 380
Species: Mus musculus
Database: Enrichr library Gene Perturbations from GEO
Study: GSE29485
Set type: genes differentially expressed after knockdown, knockout, mutation or overexpression of the named gene
Resource: http://www.ncbi.nlm.nih.gov/geo/

Up-regulated or higher (292):
1200016E24RIK, 2210016H18Rik, 2610027H17Rik, 3930401B19Rik, 4930466K18Rik, 5430421B17, 5530402H23Rik, 5830408B19Rik, 5830411K21RIK, 5830474E16Rik, 6430537K16Rik, 6720468P15Rik, 9430047L24Rik, 9530086O07Rik, A130064L14RIK, A130078K24Rik, A230058F20Rik, A330001L22Rik, A430103D13Rik, A730054J21Rik, A930041H05Rik, Acaa1b, Ace2, Ackr3, Acot7,
Adamts20, Adamts6, Adamtsl4, Adcy2, Adgrb3, Afp, Agtr2, AI314604, AI448005, Akap12, Akr1c14, Alb, Alcam, Alx1, Ampd3, Amy1, Ano1, Ano4, Arhgap20, Asic1, Asic2, Bnc1, Astn1, AW046287, B130024G19Rik, B3glct,
B3gnt8, B3gnt9, B830007D08Rik, B930068K11Rik, BC100530, Bhlhe40, Bicc1, Bmi1, Bmp4, Bmp6, Bmper, C030009O12Rik, C130051F05Rik, C1qtnf3, C1s1, Cadps2, Calml4, Caps2, Ccdc158, Ccn4, Ccnb1ip1, Cd1d1, Cd55, Cdc50b, Cdh11,
Cdhr4, Cfh, Cilp, Clca1, Clstn2, Cntn6, Col1a1, Col1a2, Col3a1, Col4a5, Col4a6, Col5a2, Col6a1, Col6a2, Col6a3, Col8a2, Colec11, Commd3, Cpz, Crispld1, Crispld2, Cyp7b1, D130051D11Rik, D230040A04Rik, D330040H18Rik,
Dact1, Ddx4, Dkk2, Dnm3os, E230008J23Rik, Ecm1, Efemp1, Egflam, Enpep, Enpp6, F3, Fah, Fam171b, Fbln2, Fbn2, Fcgrt, Flrt2, Fmod, Foxc1, Foxp1, Fras1, Frem2, Fxyd1, G6pc2, Gata5,
Gcnt1, Gdf10, Gm14290, Gm15663, Gm16527, Gm17396, Gm1976, GM20021, Gm38457, Gm6860, Gng8, Grhl1, Gucy1a1, Gucy1b1, Guf1, Hdac8, Hic1, Hmgcll1, Hoxa1, Hoxa2, Hoxa5, Hoxc10, Hspa2, Htr2b, Id2,
Id4, Igip, Il1rapl1, Il33, Irag1, Islr, Itgb8, Itm2a, Kcnab1, Kcnj8, Kcnq5, Kcnt2, Kif26b, Krt19, Lamc3, Ldb2, Lgi3, LHFP, Lifr, Lingo1, Lpin1, Lratd1, Lrrn4, Lrrtm4, Ltbp1,
Mc2r, Mei4, Meis2, Mfap4, Mgam, Mgp, Mir100hg, Mmp2, Mn1, Muc16, Naalad2, Nbea, Ndrg2, Nefl, Nefm, Negr1, Net1, Ngp, Nhsl2, Olfm4, Olfml1, Olfml2b, Pagr1a, Pamr1, Parm1,
Pbx3, Pcdh19, Pcdhb17, Pcdhb20, Pcdhb21, Pcdhb3, Pcdhb9, Pdzrn4, Pgap4, Pgm5, Plekha6, Plod2, Plscr2, Podxl2, Rbp4, Postn, Ppargc1a, Ppp1r36, Ppp1r3b, Prnp, Procr, Prr5l, Ptger4, Ptgs1, Pth1r,
Ptn, Pura, Rab33a, Rai2, Rarb, Rbm46, Rbms3, Rnd3, Rnf112, Rnf150, Rxfp2, S100a4, S100a6, S100a8, S100a9, Scrn1, Selenom, Sema3d, Serping1, Sfrp1, Sfrp2, Sgcd, Shisa3, Slc2a9, Slit3,
Smarca2, Smim48, Sned1, St6gal2, Stfa2l1, Stfa3, Tbx18, Tcf23, Tekt2, Tenm3, Tenm4, Tent5a, Tgfb3, Tgm2, Thbs3, Tmcc3, Tmem178, Tmem45a, Tmtc2, Tnc, Tnfsf13, Trf, Trim63, Tshz3, Ttr,
Twist1, Unc5c, Unc5d, Upk1b, Upk3b, Vegfd, Vldlr, Xkr6, Xlr3b, Zbtb8b, Zcchc12, Zeb2, Zfp133-ps, Zfp804a, Zfp874b, Zmym6

Down-regulated or lower (307):
Ifitm1, Insyn2b, Tmem35a, AW551984, Ifnar1, Ces1h, Fkbp9, Fst, Tubb1, Irx3, Arhgdig, Cgn, Pnlip, Timm8a1, Adam8, Defb19, Etv2, Igfbp2, Plekha2, Fmnl2, Slc10a4-ps, GM20265, SIGLEC5, Cdkn1a, Htra1,
Mfap3l, Sphkap, Cldn11, Sh2d4a, Sox17, Mettl24, Asns, BB144871, Exph5, Gbp2, Cd2ap, Bmyc, Pgbd5, Shisa2, Ablim3, Mcrip2, Krt20, Cpa2, Klhl23, Pnliprp2, 6330411D24Rik, Gstm1, B230337E12Rik, Rgs2, Bmp2,
Rimkla, Gm5083, Laptm4b, Pkp2, Serpinb1b, Ccnjl, Wif1, Frmd6, Bltp3b, Tkt, Msx1, Rmst, Prr13, Elfn1, Pf4, Exoc3l2, Lipg, Ptpro, Vwce, Apold1, AI661453, Hs6st1, Slc37a2, Vnn1, Cmklr2,
Lrrc4, Cbr3, Ugt2b36, Stum, Cga, Aldh1a1, Myo5b, Aff1, Cd200, Nppc, Rnd2, Ldhb, Doc2b, Krt8, Ctla2a, Smpdl3b, Kcne3, Actr6, Gem, Gpat3, Adm, Nr0b1, Tspyl5, C230098O21Rik, Dnajc12,
Tulp2, Gxylt2, Pik3r3, Serpinb6b, 4930513N10Rik, Nrn1, Rasgrp3, Ccdc182, Aldh1a7, Kcnt1, Gpr37, 6030498E09Rik, Hmgcs2, Sprr2d, Cd34, Tnfrsf19, Tmprss13, Cbln4, Mmp15, Aqp5, Kcnh1, 5230400M03Rik, Cxcr4, Arhgap26, Orc1,
Hdhd3, Siglecg, Fads6, Smcp, Cst9, BC068157, Cntn5, Gap43, Spsb4, Serpini1, Kyat3, Me1, Kctd14, Cyp11a1, Mtcl1, Marveld2, Idi1, Abhd3, Smim10l2a, Cst8, Niban1, Cdh9, Foxl2os, Icam2, Rnaset2b,
Slc5a10, Ms4a4d, Plxdc1, Dmrt1, Lypd6b, Tgm3, Spint2, Cbln1, Tex15, Phlda1, Klk1, Etnk2, Rnf19b, Hk1, Stc2, Slitrk1, Rgn, Tmem174, Adamts16, Cnga1, Nucb2, Akr1cl, Kitl, Fdxr, Vsig10,
Plvap, Septin4, Cpa1, Lmo2, Smoc1, Glra1, Mpzl2, Sgk1, Stambpl1, Scara5, Bag3, Sprr2a1, Ppp1r14a, Tmem184a, Pld1, Plxnd1, Egr1, Ces3b, Aldh1b1, Greb1, 1810065E05Rik, Ppcs, Ttc39a, Plaat3, Pkig,
4833419G08Rik, Dmrta1, Exoc3l, Ak7, Rarres1, Ddit4l, D630039A03Rik, Adgrg1, Sema7a, Gbp2b, Itga6, Rasgef1b, Lypd6, AI256396, 4930563E18Rik, Sat2, Ttc38, Dct, Smpx, Rph3al, 2610034E01Rik, Cela3b, Il10rb, Hsbp1l1, 6430710C18Rik,
Lypd8l, Svopl, Bst2, 1110035H17Rik, Rec8, Reep1, Myl1, Drp2, Plekhb1, Tph2, Ppara, Rmdn2, Gadd45g, Spp1, Lgals7, Sybu, Pank1, Nr5a1, Rasa3, 2010204K13Rik, Frmpd1, Il15, Rgcc, Tmem50b, Inhbb,
Runx1, Ccdc61, Ctrl, Hpse, Amhr2, Aldh3b1, Vav3, Serpinb6a, Rnaset2a, Fndc5, Trhde, Popdc3, Mid1ip1, Ereg, 9430012M22Rik, Gm2044, Txndc2, Camsap3, Pglyrp1, Clec1b, Ppbp, Rasef, Prcd, Gsta2, Slc7a2,
Esm1, Idh1, Nrtn, Plbd1, Depp1, Ralgps2, Wnt6, Inha, Eps8, Taf7l, Rnf128, Ctxn3, Cpt1a, Dock4, Sel1l3, Clu, Gk5, Kdf1, Gm14226, Lgr5, Vgll2, Dclk1, Thbd, Snca, Calb1,
Slc45a3, Mboat2, Ptgr1, E330027M22Rik, Kif26a, Pnliprp1, Myl9
